BTNL8
Homo sapiens, Harmonizome dataset LINCS L1000 CMAP CRISPR Knockout Consensus Signatures

butyrophilin-like 8.  (NCBI Entrez Gene Database, 79908)

Link: https://ncbi.nlm.nih.gov/gene/79908
Set type: gene perturbation
Association: gene-gene associations by differential expression of gene A following perturbation of gene B
Measurement: gene expression by L1000 assay

Increased expression (250):
ADO, SPRED2, PROM1, TXLNA, MAP7, DNAJC12, GOLGA8A, PLK1, RGS5, CXCL14, LY6E, RET, PLAT, LMO2, SPRY4, NPY1R, COL15A1, LIMCH1, KRT8, XPO7, THBS2, ADGRF5, KCNJ16, KRT7, TRIM14,
ACAT2, PDGFRL, SLC20A1, SLCO3A1, LGALS3BP, RPS4Y1, HSD17B2, EPCAM, ARHGAP29, ACTA2, TSPAN8, DLK1, HOXC6, PDE10A, POSTN, SRPX, GOLGA8H, LUM, CXCL12, ADAT1, TENT5A, CD320, DMBT1, ZDHHC11, ADAMTS1,
DYNLL1, OBSL1, HOXD1, DPYSL2, PCNA, TFPI2, MGLL, TFF1, AHR, RNF128, MEIS1, MSLN, GRB7, EGR2, TIMM17B, ISG15, EHD3, IFI6, SEMA6A, SGK1, L1CAM, BEX1, C3, HMGN3, ASPN,
FABP1, EPS8, ADCY9, PDLIM3, GREM1, PDGFRA, NCALD, FABP4, SPINK2, GNG11, TMEM255A, ADCY1, KCTD3, SGCE, SAMD4A, GNAS, LAMP5, JAM2, SCG5, GAS1, MX2, SGCG, RAB21, FLT3, BHLHE41,
ARHGEF40, CTNNAL1, SEMA5A, IL13RA2, MYCN, WT1, PDE1A, DTX4, MX1, DAXX, MXRA5, MCAM, COL14A1, FOLR1, CHGB, FGF13, CDC42EP3, BICC1, SEZ6L2, RTN2, MAB21L1, RARRES1, GNA11, SLITRK5, CPE,
OGT, SCD, EPB41L3, IFIT1, MRPL3, IGF1, MYH11, MELK, PTK2, FILIP1L, RSRP1, ASS1, CTSC, CBX3, KARS1, LMCD1, STK39, DEGS1, PODXL, DPYSL3, SLC30A1, ACTG2, PLAAT3, LHFPL6, CNIH3,
ABCB1, SPARC, ARID4A, DKFZP586I1420, CHRNA3, RAMP3, NOL4, REXO5, NLGN4X, CPNE1, GGCT, SYNM, RAP1GAP2, SLC34A2, SLC1A1, PRKD3, S100PBP, GATA6, STS, MYO1B, SQLE, RGS16, ELK3, KCNS3, STC1,
RUVBL1, SUCLG2, PDZD2, MOK, KBTBD11, ADAM12, FAM168A, CPVL, SFXN3, IL6, RELN, TRPA1, NEK3, ASPHD1, RBPMS, GCH1, ANOS1, MUC2, MAB21L2, NVL, CGA, PHF10, PRPS2, ATP6V1B1, GAL,
RAMP1, PTPRD, ZNF83, HSD17B7, PUM3, PLSCR4, MAT2A, IFI27, OGN, TOX, ADRA2A, FAR2, NPIPB3, NPTX2, CTPS1, STK17A, CAMTA1, PUDP, AKT3, MFAP5, CIAPIN1, EMP2, HDAC1, ADGRG2, OAS3,
SSPN, SNAI2, IL17RB, NMNAT2, PQBP1, DYNLT3, MICALL2, LAMA2, LOC105375355, MAGEA3, TUSC3, RPS27L, MACROH2A1, KRT19, MPHOSPH9, NUTF2, SPINK1, PLCE1, DPEP3, NNMT, CCL19, PBLD, IL1RAP, TRIM9, RAPGEF5

Decreased expression (250):
S100A9 HSPB1 LTF S100A8 HERPUD1 RHOB PLBD1 KRT6A CSTA SIRT3 LCN2 SLPI CD9 S100A12 SPRR1B H1-0 S100A2 SERPINB9 PI3 SRC LEF1 S100A7 HBD KRT5 CKAP4
ZFP36L1 FCN1 MMP12 IGFBP2 SERPINB2 KRT16 S100P AKR1B10 GJA1 SERPINB8 KRT1 NUDT9 EREG MSX1 CST7 GABRP KRT15 IL32 SSBP2 RASGRP1 CYBB LY6D ALOX5 ENC1 FCER1A
TCL1A NFATC3 KLK10 GIMAP4 BLVRB CPA3 SRPK2 DSG3 CA12 ELANE BMP4 LRIG1 ALOX5AP ALDH2 CLU LYPD3 RESF1 ALDH1A1 CSF2RB FGFBP1 ARG1 CHAC1 ALDH3A2 TACSTD2 SPRR1A
IL1RN GSTA4 EFNB2 KLF5 DHRS3 CLEC2B COL1A2 SCEL EMP1 CCL4 APOBEC3A NCF2 EGR1 GALNT1 FOXO1 SPRR2B NCOA3 ID3 NMT2 HLA-DRB1 SLC16A1 CUEDC1 NAMPT IGLL1 CLCA2
ANG CSRP3 NFAT5 FPR1 TXNIP TBL1X SERPINB3 CD14 SERPINB5 RGCC HPGD ATP2B4 CTSZ POU2AF1 FGR ATP11B KDM5A AHCYL1 PITX3 AUTS2 DNAJB9 GCLC OLFM4 POLR2J PPP3CB
BPGM TUBB2A C5AR1 TTC3 PPP1R3C RXRA RHCG ALG6 STEAP1 GZMB PRTN3 CLEC5A H2AC6 PSTPIP2 GNLY HCP5 PIK3R1 ANXA3 AQP9 GADD45G SPIN1 CLC BCR CEACAM8 SPINK5
PKP1 KIF21B TGFB1 FOXG1 IL2RB CHI3L1 BLNK ITGAM POLR2D VAMP5 SELL RPA2 KLK11 SLC47A1 HLA-A XIC DDIT3 ZKSCAN1 RAPSN KLF2 GARS1 STC2 SAT1 NDP BIN1
FCER1G KRT6B F12 HSPA2 PER1 CTSB DSC2 ZNF277 CDA CEBPG SLC2A1 CRNN ACP3 CRCT1 ACTN1 EMX2 KDM6B CD48 SPRR3 ANXA1 FCGRT CXCL8 TMPRSS11E LTB LTA4H
STAT4 RIPOR2 CHST15 CTSG SNCAIP SSX1 COG5 BCL2A1 AFF1 GZMH TPD52L1 PLAUR G0S2 SPOP NR1D2 JUNB CYP27A1 MZB1 GPATCH8 PAPSS1 PALLD CPM HEBP2 MPO PPID
THEMIS2 HLA-B ATP7A LAMB3 MMP8 DLST CUX1 ID2 IQGAP2 MCOLN1 POLR2L HUWE1 RAB14 LTBP1 LYRM4 ECI2 ITK KRT13 STK38 MNDA H1-2 FBN2 CAMKK2 NTRK2 MID1IP1
